Gene set: Squamous cell carcinoma of lung C0149782 human GSE3268 sample 441
Species: Homo sapiens
Database: Enrichr library Disease Perturbations from GEO
Study: GSE3268
Set type: genes differentially expressed in disease samples or models against controls
Resource: http://www.ncbi.nlm.nih.gov/geo/

Up-regulated or higher (265):
ABCC1 ABCC5 ACKR3 ACTL6A ADH7 AHNAK2 AKR1B10 AKR1C1 AKR1C2 AKR1C3 ALDH3A1 APOBEC3B ARTN ASNS B4GALT4 BMAL2 CA12 CALB1 CALML3 CBLC CBR1 CBR3 CCNA2 CCNB1 CCNB2
CD24 CDC20 CDH3 CDK1 CDKN3 CEL CENPU CHI3L1 CHST2 CHST7 CKMT1A CKS1B CKS2 CLCA2 CLSTN1 COCH COL10A1 COL11A1 COL17A1 COL1A1 COL1A2 COL3A1 COL5A1 COL5A2 COXFA4L2
CP CRABP2 CRCT1 CST1 CSTA CTAG1A CXCL13 CXCL14 CYP4F11 CYP4F3 DDR1 DSC3 DSG2 DSG3 DSP DTL ECT2 EFS EIF4EBP1 ENO1 ESRP1 FAT2 FERMT1 FOXM1 FSCN1
FXR1 FZD10 FZD6 FZD7 GAGE12C GAGE12E GAGE12I GAGE3 GAGE5 GAGE8 GAPDH GCLC GCLM GINS1 GJB5 GMNN GMPS GPC1 GPI GPR87 GPX2 GREM1 GSK3B GSTM3 H2AC19
H2BC12L H4C3 HMGA1 HMGB3 HOXC6 HPRT1 HSD17B1 HSPB1 HSPE1 IGF2BP2 IGFBP2 IGFBP3 IGHG3 IGHV1-69 IGHV3-23 IGHV3-48 IGHV4-59 IGK IGKV3-20 IGSF3 INAVA IRF6 ITGA6 JAG1 JPT1
JUP KIF4A KPNA2 KRT13 KRT14 KRT15 KRT16 KRT17 KRT19 KRT5 KRT6A KRT6B KRT6C LAD1 LAMB3 LGALS7B LOC100133862 LOXL1 LTF LY6D LYPD3 MAD2L1 MAGEA1 MAGEA11 MAGEA12
MAGEA3 MAGEA4 MAGEA5P MAGEA6 MAGED4B MARCKSL1 MCM2 MCM6 MDK MELK MFAP2 MIF MLLT11 MMP1 MMP10 MMP12 MMP7 MMP9 MRPL3 MTHFD2 MXRA5 NCAPD2 NELL1 NHERF1 NME1
NMU NQO1 NTRK2 NTS NUSAP1 PAFAH1B3 PCNA PERP PFN2 PHGDH PI3 PIR PITX1 PKP1 PKP3 PLAU PLPP2 PLTP PMAIP1 POLR2H PPIF PRAME PRC1 PRDX4 PSAT1
PSMD2 PTHLH PTTG1 RAB38 RACGAP1 RAN RBP1 RFC4 RHCG RIT1 RNF7 RPL39L RRM1 RRM2 S100A2 S100A7 SDC1 SERPINB2 SERPINB3 SERPINB4 SERPINB5 SERPINE2 SFN SLC12A8 SLC2A1
SLC6A10P SLC6A8 SLC7A5 SNAI2 SPOCK1 SPP1 SPRR1A SPRR1B SPRR2B SPRR3 SRPRB STEAP1 SULF1 THBS2 TMEM14A TMEM158 TMEM45A TMPRSS4 TOP2A TP63 TPBG TPD52L1 TPX2 TRIM29 TRIP13
TSPYL5 TUFT1 UBD UBE2C UBE2S UCHL1 UCK2 UGT1A10 UGT1A4 UGT1A8 UPK1B WNT5A XPOT ZNF750 ZWINT

Down-regulated or lower (335):
A2M, ABCA3, ABCA8, ACAT1, ACKR1, ACP5, ACSL5, ADAMTS1, ADAMTSL3, ADGRE5, ADGRF5, ADGRG6, ADGRL2, ADH1B, ADIRF, ADRB2, AGER, AKAP12, ALDH2, ALOX5, ALOX5AP, ALPL, ANOS1, ANXA3, AOC3,
APOLD1, AQP1, AQP4, ARHGAP29, ARHGEF3, ATF3, BHLHE41, BMP2, C14orf132, C1orf115, C1orf116, C1QA, C1QB, C4BPA, C5AR1, C7, CA2, CA4, CACNA2D2, CADM1, CALCRL, CAMK2N1, CAT, CAV1, CAV2,
CAVIN2, CCL14, CCL2, CCL3, CCN1, CCN2, CD302, CD52, CD55, CD69, CD83, CD93, CDH5, CEACAM6, CEBPD, CEMIP2, CFD, CHI3L2, CHRDL1, CITED2, CLDN18, CLDN5, CLEC3B, CLIC3, CLIC5,
CMAHP, COBL, COLEC12, COX7A1, CPA3, CPB2, CRIM1, CRIP1, CRIP2, CTNNAL1, CTSH, CX3CR1, CXCL2, CXCL3, CYB5A, CYP27A1, CYP2B6, CYP2B7P, CYP4B1, DAAM2, DDAH1, DEPP1, DOCK4, DPEP2, DPYD,
DPYSL2, DRAM1, DUSP1, DUSP6, EDN1, EDNRB, EFEMP1, EGR1, EGR2, EMCN, EMP2, ENPP4, ENTREP1, EPAS1, EVI2B, FABP4, FAM107A, FBLN5, FBP1, FCGR3A, FCN1, FCN3, FERMT2, FGG, FGR,
FHL1, FILIP1L, FLRT3, FMO2, FOS, FOSB, FOXF1, FXYD1, GADD45B, GATA6, GCA, GDF10, GGTLC1, GIMAP6, GMFG, GNG11, GPD1L, GPM6A, GPRC5A, GPX3, GRK5, GSAP, HBA1, HBB, HBG2,
HEG1, HLA-DMA, HOPX, HPCAL1, HPGD, HSD17B11, HSD17B6, HSPB8, HYAL1, ICAM1, ICAM2, ICAM4, ID4, IFT57, IL33, IL6, ITM2A, JAM2, JCAD, JUND, KCNK3, KCTD12, KDR, KIT, KLF2,
KLF4, KLF6, LAMP3, LBH, LDB2, LHFPL6, LIMCH1, LIPA, LMO2, LMO3, LPCAT1, LPL, LRRC32, LTA4H, LYVE1, MARCO, MFAP4, MGP, MIR22HG, MLPH, MNDA, MRC1, MS4A4A, MSLN, MSMB,
MSMO1, MT1M, MUC1, MYO5C, NCF2, NDNF, NEK7, NFKBIA, NKX2-1, NR4A2, OLR1, OPN3, PALM2AKAP2, PALMD, PAPSS2, PCOLCE2, PDK4, PDLIM2, PDZD2, PECAM1, PGC, PID1, PLA1A, PLA2G1B, PLBD1,
PLSCR4, PMP22, PNPLA6, PNRC2, PON3, PPARG, PPP1R15A, PRF1, PRKCZ, PROS1, PTGDS, PTGER4, PTGS2, PTPRE, RAB11FIP1, RAMP2, RAMP3, RASIP1, RASSF2, RBM47, RETN, RFTN1, RGCC, RGS2, RGS5,
RHOB, RNASE4, RND1, RPS6KA2, RRAD, S100A4, SACM1L, SAMSN1, SASH1, SCEL, SCGB1A1, SDC4, SDCBP, SECISBP2L, SELE, SELENBP1, SEMA3G, SERINC1, SESN1, SFTPA2, SFTPB, SFTPC, SFTPD, SGCE, SH3BGRL,
SH3BP5, SIK1, SLC19A2, SLC1A1, SLC27A3, SLC34A2, SLC35A1, SLC39A8, SLC6A14, SLC6A4, SLCO2A1, SLIT2, SLK, SLPI, SMAD7, SNX10, SOBP, SPARCL1, SPOCK2, SRPX, SULT1A1, SYNE1, TCF21, TCIM, TEK,
TGFBR2, TIE1, TIPARP, TMC5, TMEM100, TMEM204, TMEM243, TMEM47, TNFSF13, TNNC1, TNXA, TPPP3, TPSB2, TREM1, TRIB1, TRIM22, TRPV2, TSPAN12, TSPAN13, TSPAN4, TSPAN8, TYROBP, UNC13B, UPK3B, VEGFD,
VIPR1, VSIG4, VWF, WFDC1, WFS1, WIF1, WWC2, ZBTB16, ZFP36, ZNF106
